ULK1 knockdown 96h HCC515
Homo sapiens, Enrichr library L1000 Kinase and GPCR Perturbations

Set type: genes differentially expressed after knockdown, knockout, mutation or overexpression of the named gene
Resource: https://clue.io/

Up-regulated or higher (300):
OSBPL9, MYL3, INTS11, COPS3, SCAMP4, PTTG1IP, RRP7A, RPL13, HPF1, RBMS2, ZNF276, IL12RB1, GATB, ASIP, SLC33A1, CKM, NEUROD4, CEP152, ADAP1, GDPD5, APC2, HTR5A, CCNP, PAWR, ATAD2B,
PIERCE1, PRPF18, CYP19A1, EGLN2, LAT2, POT1, TCIRG1, PRKAB2, EPPIN, CYRIA, SLC18A3, PNPLA3, PNISR, TNRC6B, STXBP2, LRRC3, NPEPPS, MEAK7, TUBB6, AGER, AKAP17A, TNNI1, SSRP1, PSG11, EIF3M,
CBY1, DUSP26, AGAP2, FOS, COPS2, MAGED2, FDFT1, MRPS18B, PRPF38B, NXF3, MAP2K4, LRRC42, ATF5, CACNA1S, COL4A4, RFC1, SLC26A3, FRY, ETV3, PPFIA4, ACTN2, CEP43, NCAM2, FNBP4, DHODH,
GRIA3, TAF7, SRGAP3, CST5, ZFR2, ACSBG1, NFRKB, SELENOF, MYH2, FLJ20712, CITED1, MARCHF5, PLPPR2, RPL21, PPARA, NR2F6, ATP6V1D, BCAT2, PTEN, CCR1, SREK1, HABP4, ACTA1, MYOT, PSME2,
MYF5, RUBCN, FASTKD4, ART1, RECQL4, NFKB2, CAMTA1, FHIT, MAGEL2, RAB38, RPAIN, PRDM16, WASF2, CTBP2, SLC2A9, BTG4, SBSPON, CALD1, NOP14-AS1, RPL23A, HOXD9, FAT4, STX18, EIF1, IRGC,
SPIDR, RGS14, GOT2, ZC3H7B, HCG4, ELOVL6, CEBPZ, FRK, USP22, PCDHGA8, SRPK3, SUMO2, HLA-F-AS1, FOXD3, TCP1, CDH7, SF3B3, SLC25A17, RNF44, SMAD4, CIITA, TEC, STX7, GDNF, NXN,
DCT, ENTREP3, CACNB4, AFF4, MUM1, PRKRA, ZNF205-AS1, TUG1, ZSCAN2, TNNI3K, ZNF391, POLDIP2, P3H1, MYH8, XPNPEP3, COQ7, FSCN2, TRPC4, SARDH, EIF2S2, ARHGAP26, SLC16A10, CRYGC, ACTB, CCT8,
FAAH, MEX3D, TAFAZZIN, IBTK, PRRC2A, MED9, TLE5, GREB1, EFCAB6, UBAP2L, NDST1, MYO10, PPID, NKX2-5, GAMT, PAXBP1, UQCRC2, NUDCD3, ZSCAN16, TBC1D30, PCSK6, TRAPPC11, LILRA5, NAV3, CD101,
RPL37, RPL41, ASB7, ESRP2, CUL4B, LIMS2, LUZP2, LY6G6E, STARD13, WFDC8, RPS18, GAST, CSPP1, WDR25, TPM2, GRTP1, MB, NHP2, YIPF1, KCNC2, ZNF140, RGS10, ATG10, ITGAE, PTCD2,
MYT1, PTENP1, MPDZ, CBLB, LYZL6, VPS39, GCK, ZDHHC6, RPL30, UIMC1, LBX1, MAEA, ABL1, HPS6, PRPS1, CLCN2, ITPKB, CCDC92, LAMC3, VTI1B, THYN1, MYL12A, TGFB3, IKBKE, NOTCH1,
TUBBP5, MT4, TUB, TRDN, RGS12, CHRNA6, FKBP4, FANCL, UCN, TNFAIP1, SLC15A1, EBF2, NAP1L4, MCM3AP, ADAMTSL2, PSEN1, PLPPR1, MYH15, GIPR, BACH1, PI15, LAMP1, GPC1, STK25, SAFB,
HIGD1B, ELSPBP1, RAPSN, HOXC13, FAM193A, PKN2, CDC7, STUB1, VN1R1, CENPC, SH3GL2, TNNC2, SOAT1, LYN, HRH2, ARHGEF12, FSHB, CSRP3, GPR4, UBE2K, PPP6R3, WDR13, FHL5, POLL, LSR

Down-regulated or lower (299):
ABCB1, ABI2, ACACA, ACTL6B, AFAP1, AGXT, AKR1A1, ALK, ANAPC2, APOL5, ARHGEF1, ARL3, ASF1A, ATG12, ATP6AP2, AURKC, B3GAT1, B3GNT3, B4GALT6, BCL9, BCORL1, BLCAP, BMP10, C22orf31, C3orf36,
CA12, CAPN2, CASP5, CBX2, CCDC68, CD3G, CD44, CDK6, CEP250, CHCHD3, CHRD, CKMT2, CLN6, CMKLR2, CNTNAP1, COL13A1, COL1A1, COLQ, CORO2A, COX10, COX16, CROCC, CRYGA, CSNK1G1, CSRP2,
CT55, CTC1, DCAF1, DDX49, DENND3, DENND6B, DEXI, DGCR5, DICER1, DNASE1L1, DRC11, DUSP14, E2F6, EFL1, EIF2B3, EIF4G2, EPB41L5, ERAP1, ESF1, EXT2, FBLN2, FBXO24, FGF1, FGF16, FGF7,
FGFR1, FOXN2, FOXN3-AS2, FRMD4B, GABPB1, GDAP1L1, GHITM, GID4, GJA8, GLP2R, GML, GNAQ, GNB5, GOLM1, GPATCH3, GPR12, GPR171, GPR173, GRIK1, GRM6, GRM8, GSN-AS1, GTF2A2, GTF2F1, GTF3C5,
GTPBP3, GUCA2A, GUCY2C, GZMA, H3-4, H4C5, HCCS, HEPH, HINT1, HNF4G, HPS4, HS3ST3B1, HTR1D, HTR1F, HUNK, IDUA, IFIT2, IFNA21, IFT38, IK, IL21, IL21R, INPP1, ITGA10, ITK,
KCNA6, KCNC3, KDM1A, KEL, KIF21B, KIR2DL1, KLK2, KRT37, KRT75, KRTAP5-9, KXD1, LAIR2, LARGE1, LBR, LDLRAD4, LEF1, LGALS13, LHX5, LIMA1, LIME1, LINC00574, LIPC, LNPEP, LOC100131532, LOC100507009,
LRP10, LRRC36, LRRC8E, LY9, MAPK13, MARK2, MARK4, MASP2, MBNL3, MC1R, MECP2, MRTFB, MTHFD1, MVP, MYBBP1A, MYCNOS, MYT1L, NACC2, NBR2, NCDN, NCR2, NEIL1, NFATC2IP, NMNAT2, NOL7,
NOS1AP, NOX1, NR1I3, NRL, NUP42, OR10C1, OR2H1, ORC2, P2RY10, PACC1, PAFAH2, PAGR1, PAM, PART1, PATZ1, PCDHA3, PDYN, PGRMC1, PGS1, PHF1, PHLDA1, PIGT, PIK3CG, PIM2, PKIA,
PLPPR4, POLR2J, POMT1, PPP1R12B, PPP2CB, PPP6R1, PRDM5, PRKN, PRRG3, PSMD14, PTPRCAP, PVRIG, PWP1, RAB8B, RABL6, RBCK1, RERGL, RNF113A, RNF115, ROBO3, RORB, RPGRIP1, RPLP0, RPS13, RPS6KA4,
RRM2, RSU1, RUSF1, SAP30, SBF1, SCRG1, SF3B2, SH2D1A, SH3BGRL3, SH3BP1, SHC3, SIRT2, SKP1, SLC10A3, SLC25A20, SLC35F6, SLC5A4, SLC66A3, SLC6A4, SLC6A5, SLC9A3, SMAGP, SMG5, SMG6, SNTB2,
SNX29, SORBS2, SOS2, SOX30, ST8SIA5, SYNJ1, TAC3, TACR3, TBC1D10B, TBC1D2B, TBCA, TBR1, TCL6, TEDC2, TEX13B, TFDP3, TGFB1I1, THTPA, TMEFF1, TMEM212, TNFRSF8, TOX, TPTE, TRIM14, TSC22D4,
TSPO2, TTI2, TUBA1A, TUBB1, TUBB2B, UCK2, UMPS, UTF1, VEGFB, VIL1, WASHC4, WDR77, WIPF1, XIAP, ZMIZ1, ZMYM3, ZNF124, ZNF3, ZNF324, ZNF385D, ZNF460, ZNF574, ZNF609, ZNF8
